Organism: Homo sapiens
Source: Harmonizome dataset LINCS L1000 CMAP Signatures of Differentially Expressed Genes for Small Molecules
Set type: small molecule perturbation
Association: gene-small molecule associations by differential expression of gene following small molecule perturbation
Measurement: gene expression by L1000 assay

Increased expression (31):
- PDZK1 (PDZ domain containing 1)
- NPRL2 (NPR2 like, GATOR1 complex subunit)
- ADD3 (adducin 3)
- SPINK1 (serine peptidase inhibitor Kazal type 1)
- CXCL12 (C-X-C motif chemokine ligand 12)
- PENK (proenkephalin)
- ENPP2 (ectonucleotide pyrophosphatase/phosphodiesterase 2)
- CXCL14 (C-X-C motif chemokine ligand 14)
- TAGLN (transgelin)
- ACTA2 (actin alpha 2, smooth muscle)
- GATM (glycine amidinotransferase)
- ANK3 (ankyrin 3)
- ALDH1A1 (aldehyde dehydrogenase 1 family member A1)
- SULF1 (sulfatase 1)
- CDH11 (cadherin 11)
- PTGIS (prostaglandin I2 synthase)
- MFAP5 (microfibril associated protein 5)
- FLG (filaggrin)
- DAB2 (DAB adaptor protein 2)
- GPNMB (glycoprotein nmb)
- SPP1 (secreted phosphoprotein 1)
- SLC1A4 (solute carrier family 1 member 4)
- THBS2 (thrombospondin 2)
- CALB1 (calbindin 1)
- GADD45B (growth arrest and DNA damage inducible beta)
- AQP1 (aquaporin 1 (Colton blood group))
- KCNE4 (potassium voltage-gated channel subfamily E regulatory subunit 4)
- TRH (thyrotropin releasing hormone)
- CDKN1B (cyclin dependent kinase inhibitor 1B)
- E2F2 (E2F transcription factor 2)
- HSPB8 (heat shock protein family B (small) member 8)

Decreased expression (56):
1060P11.3 ADRB2 ANXA3 AREG BID C1orf116 CA1 CAMK2N1 CD55 CD9 CDCP1 CEACAM1 CEACAM6 CHN1 CXCR4 DUSP4 DUSP5 DUSP6 EPHA2 EPN2 ETV1 FAS FOSL1 G0S2 HBEGF
HOXA10 IER3 ISG20 L1CAM LAMB3 LIF LTB LUC7L3 MGLL MMD MYC NEFH NELL2 NKX3-1 NT5E PHLDA1 PHLDA2 PMAIP1 PNMA8A PRKAR2B RGCC RND3 SFN SOX9 SPRY4
STEAP1 STX1A TCL1A THBD THBS1 TM4SF1

Set: BRD-K37687095_AZD-8330_MDAMB231_3_h_3.33_um
